CRCGN015_MCF10A.WT.HP_24H:E02
Homo sapiens, Harmonizome dataset Carcinogenome Chemical Perturbation Carcinogenicity Signatures

tin (ii) chloride 33.32 um perturbation at 24 h in MCF10A.WT.HP (Carcinogenome)

Set type: small molecule perturbation
Association: gene-small molecule perturbation associations by differential expression of gene following small molecule perturbation
Measurement: gene expression by L1000 assay

Increased expression (104):
AGR2, PPARG, SNAP25, SSBP2, MAP7, STK10, RELB, DENND2D, COMP, NOSIP, SPTBN4, LYN, ACAA1, COL16A1, TOMM40, SIX1, EDC4, NFKB1, SPTAN1, IGHMBP2, TSC22D4, TBC1D12, ASH1L, TIMM17B, DCUN1D4,
ZNF432, SIRT2, EFHD2, RIPOR1, INF2, CTDSP1, DYNC1H1, RHOC, CLPTM1, NT5C, NFATC3, CCT7, ELF3, LGR5, CORO7-PAM16, CTNNA2, SLC43A1, ZNF574, APBA1, HMX1, ARID5B, ELAVL3, INSL4, SRC, TOB2,
PIH1D1, CD37, OSR2, ARMCX5, TSPAN6, ANKRD28, ALKBH4, MISP, THAP12, APBB2, AUP1, ATAD3A, SSNA1, SOCS6, CRTC3, SH3BP1, BCAS1, PIGZ, CTSF, ERCC2, ATP2B1, S100P, JAK1, MAD1L1, MAP6D1,
IL2RG, PSMD13, KBTBD4, PARP12, PDIA5, STRN4, PRMT7, CDK5RAP2, TRAF3, ABCB9, FGL1, PDE4B, VAMP2, HDAC7, CALB1, PRMT1, DOLK, HSD17B11, CCDC71, FKBP6, GP2, ZNF222, PPP2R1A, TRIM28, LMNA,
PPM1G, SYT1, SPAG1, RABEPK

Decreased expression (80):
MSMO1, DNAJA3, MAPK13, PLK1, NT5DC2, PPIC, TES, PPP2R5E, POLR2I, ATP6V1D, RPA3, OSTM1, SGK1, LCMT1, VTI1B, NMRK2, HTRA1, SNCA, RBM34, ADSS2, PDZK1IP1, PRCP, TMPRSS11D, TKT, RAB38,
EXOSC4, PARN, SCFD1, FKBPL, PITX2, HILPDA, NRN1, ANKMY2, PIGP, GPX3, EPPK1, ECHDC3, GID8, MDH1, CARHSP1, TOMM20, ASH2L, HPS5, TMEM132A, CRYAB, PPP1R11, USO1, LIN28A, NDUFB4, COX7C,
TTC1, RHCG, STX8, PAM16, NME3, LOC107986346, LOC124906748, KRT76, RGS5, NDUFB5, STEAP1B, NDN, LRRC61, MED20, PFN2, HAND1, CRIPTO3, GSDME, MOSPD1, CD1D, ALG11, NES, PALB2, ARHGEF5, ACTR10,
MMUT, PSMA3, KLK12, TGDS, RNF187
